24hr captopril
Rattus norvegicus, Enrichr library TG GATES 2020

Set type: genes differentially expressed in rat or human cells and tissues after a compound
Resource: https://toxico.nibiohn.go.jp/english/

Genes (21):
Acacb, Acy3, Anxa3, Cdkn3, Cmc1, Col8a1, Cotl1, Ctse, Eea1, Fntb, Giot1, Golga4, Idi1, Parpbp, Rhbdf1, Rhof, Rt1-ec2, Ska1, Stk11, Tspan8, Twnk
